# A549 CEDIRANIB 10UM 24H

Organism: Homo sapiens
Source: Enrichr library Sciplex Drug Perturbation Signatures 2025
Set type: genes differentially expressed after treatment with a drug or compound
Resource: https://jaspar.elixir.no/

Up-regulated or higher (497):
NR2F2, GCLM, MLXIP, WDR59, CYSTM1, RPL7L1, NBEA, GFPT1, DCAKD, AGTPBP1, VPS39, S100A4, AFF1, SQSTM1, FBXO11, ATXN1, MPG, GIPC1, CDYL, TAOK3, CALD1, GNAQ, NFAT5, DENND4C, MYO9A,
EXOC7, ALKBH5, KLHL42, ARFGEF2, GALNT1, MRPS34, MISP, TM7SF2, STAT3, SLC25A1, PRG2, EPB41L1, CXXC1, RPS23, LDAH, SKIC3, AKR1C1, UVRAG, SDHB, SCGB1D1, RPS4X, MYL6, UBL4A, AGFG1, MTIF2,
ELOVL6, BRCA1, CYB5B, ITM2B, PTBP2, ZKSCAN1, GCLC, MYH10, LASP1, SLC2A6, GOLGB1, RPSA, PARD6B, SWAP70, SCD, TMTC2, OSBPL9, PPIG, OXLD1, SLC35B4, S100A6, CFDP1, AKR1C2, MAP7, CLTA,
ANXA2, RFX7, SMURF1, DGKG, TRIML2, NQO1, SACK1H, KTN1, CCNJL, AMIGO2, GNPDA1, CTSL, H3-3B, PPP1CB, ABCC2, CORO1B, AKR1A1, ARHGAP35, RPL31, HDAC5, ACSS2, DSPP, KIAA0319, YBX1, IDH1,
CDS2, CNTN1, HEATR5A, NDUFS5, WDR62, VAC14, RPL13A, RNF103-CHMP3, UCHL1, TTL, OSBPL1A, RHOA, CDC25C, SEC22C, LARP1, CHORDC1, PHC3, ABHD3, HDGFL3, HSD17B10, TMEM120B, EEIG1, TIAL1, PTGES2, ZSWIM9,
FLVCR1, CLU, CBX5, P2RX4, AHNAK2, RDH11, SLC25A13, ACACA, CKAP5, VPS13B, RPL3, CHD6, GTF2F2, AFTPH, WASHC4, ARID4A, UBE2H, ARHGEF12, CSNK1G2, COX8A, HADHA, PKD1L2, DIP2B, DEAF1, FBXL20,
LAMP2, USP32, SOX9, SSRP1, NUMBL, TIMM50, NRDC, HINT1, SREBF2, CYP20A1, MGST1, ACTN4, NPC2, RPS27, TALDO1, GPX2, ATP2A2, EEA1, GALM, BCAS1, RPS24, TADA3, SNRNP200, CHKA, RTN4,
RPL4, SOAT2, PM20D1, CHCHD3, PRXL2A, SUZ12, NBEAL1, LPP, MRPS27, PICALM, SFTPA2, IGF2R, PTGR1, DST, RNF103, PHF20, PDP2, GFOD2, DAD1, ZNF518A, CLUH, IMMP2L, SLC25A33, MTDH, HSD17B14,
SPART, PIK3C2A, CPT1A, CTSA, CP, HMGCR, ALDH3B1, NIBAN2, TFPI, LDLR, ARHGAP5, NUMB, CREBBP, UBE2Q2, NCOA1, DHCR24, BRD4, EIF2AK1, DEK, LMAN2, MAVS, MMAB, PERP, GLIS3, PHGDH,
RNF34, MFSD6, NSMCE2, TPM3, FASN, MAP4, MAP4K5, NR5A2, CELSR1, HACD3, MZT2B, AKR1C3, HSPA4, FTL, RPL27, HIBADH, ABHD2, STAT1, NCOA4, USP37, PAFAH1B3, TSPAN3, CLCN7, PRNP, DZIP1,
ADAM10, EGFL7, ELOF1, HSBP1, GSK3B, CHD7, RHOBTB3, RPS9, ISOC2, STAT6, DNAJC5, MAPRE2, TKT, RPL7A, VGLL4, PTEN, RPS6, RPL28, RPS11, NFE2L1, SRRM2, KIAA0319L, SLC45A4, IRF2BP2, ADIPOR2,
MVK, LMBR1, NFE2L2, SLC17A5, HECW1, NIPSNAP1, ENSA, MLEC, DSTN, INSIG1, DYNLRB1, SQLE, CLYBL, GULP1, DHCR7, ABCC4, PTMS, HSD17B12, RSL24D1, IBTK, ZFP91, RAB3B, PPP6R2, PTBP3, EFL1,
PGRMC1, ALCAM, SLC25A5, DCDC2, UBE4B, RTN4RL2, SKAP2, SLC38A7, STX3, OPHN1, FTH1, AMBRA1, SHKBP1, ADD2, NIN, SCAMP2, SELENOI, BASP1, TSKU, CYTH3, HSPB1, VPS26C, SET, PCYT1A, HDLBP,
KPNA2, DYNC1H1, GEN1, CAVIN1, CCT3, UBAP1, RPLP2, ZFP36L2, TMEM117, MAP1B, ECH1, CPEB2, MVD, PALLD, HMGCS1, BABAM2, DOCK10, TM4SF1, CEP170, SPTBN1, S100A11, NUCB1, LIMS1, FMNL2, WBP1L,
ECHS1, GAPDH, CTSB, BRIP1, UTY, RTF1, FDPS, RPLP0, MSMO1, MAGT1, ANO10, NUSAP1, PLXND1, CUL4B, LATS2, CEACAM19, USF2, LIN54, PPP1R7, TPR, TMCC1, AK1, AACS, TPI1, PAFAH1B1,
H4C3, CEACAM6, PLEKHA6, ADAM17, ERBIN, KANSL1, TM4SF20, HSP90AA1, SHLD2, NEDD4L, LPIN1, TXNRD1, MEGF9, GALNT11, PCLAF, PEX26, PTPRJ, AGPAT2, ACTR3, RPL15, ANKLE2, PCYT2, RPS2, EXOC6, CLTC,
LITAF, MGME1, CXCL5, FRK, CLCN5, G3BP2, HNRNPL, HOOK3, LOC112694756, MRPL13, CTSD, SCARB1, ANKRD11, MLLT3, PDIA6, ARHGAP21, LAMP1, CLIP1, SORT1, TRIB3, CSE1L, PEAK1, NAMPT, OSBPL8, DYM,
TRPM7, PTK2, SH3D19, AHCYL2, STAU1, TMEM97, DAG1, ARL15, CHD8, USP9X, FAM50A, EIF4G3, ARPC1B, RAB21, TAGLN2, SYNE2, ATE1, YWHAB, TAC4, WASHC5, LRRC58, EPB41, FDFT1, SFXN5, RPLP1,
CANX, MBNL1, TAOK1, IDI1, TUBA1C, CYP4F11, STXBP1, PES1, HAVCR1, ATXN2, SCRN1, LARGE1, CCSER2, TTC3, ILRUN, RAB11FIP1, TUBA1A, ZNF629, JAZF1, VPS13C, BLVRB, RBM47, SETD2, HFE, KRT19,
BICDL1, ATP6V0A1, NDUFS1, CA12, FNBP1L, PLEKHB2, PMM1, CCT7, MUSK, PCDHB16, ACD, PCYOX1, SKA2, MKRN1, ANKS1B, EPS15L1, ANKRD27, PKM, COX4I1, MIB1, FADS2, SP100

Down-regulated or lower (500):
ABCC3, ABL1, ABR, ABTB2, ABTB3, ACTN1, ADGRA3, ADGRG6, AFF4, AGAP1, AGO3, AGR2, AHNAK, AKAP12, AKAP13, AKR1B10, AKT3, ALDH1A1, ALDH3A1, ALDH3A2, ALG8, ANAPC11, ANK3, ANKFY1, ANKH,
ANKIB1, ANKRD17, ANKRD44, ANO6, ANTXR1, ANXA1, AOPEP, AP1S3, ARF4, ARHGAP18, ARHGAP26, ARHGEF28, ARID1B, ARID4B, ARL4C, ASAP1, ASH1L, ASPH, ATG7, ATL2, ATP2B1, AXL, BAIAP2L1, BAZ2B, BCL2L1,
BHLHE40, BICC1, BICD1, BIRC6, BMPR1B, BMPR2, BRAF, BTBD9, BUB1, C5, CACNA1D, CACNA2D1, CALR, CAMKMT, CARNMT1, CCDC91, CCND1, CD44, CDC27, CDC42BPA, CDC50A, CDCA2, CDK13, CELF1, CEMIP2,
CENPF, CEP350, CFAP44, CHST11, CKAP4, CLASP1, CLDN2, CLNS1A, CMIP, CNOT10, CNTNAP3B, COG5, COL4A5, COL4A6, COPB1, CPLX2, CRLF3, CSGALNACT1, CSTPP1, CTBP2, CTNND1, CTPS1, CUX1, CYP24A1, CYRIB,
DCBLD2, DCP1A, DDX10, DDX42, DDX46, DENND5B, DIAPH1, DIAPH3, DKK1, DLG1, DLGAP4, DNAH14, DOCK4, DOCK5, DPY19L1, ECE1, EDN1, EEF1D, EFNA5, EGLN1, EHBP1, EIF3M, EIF4EBP1, ELL2, EML4,
ENAH, EPRS1, ERC2, EVA1C, EVI5, EXT1, FAF2, FAM107B, FAM161A, FANCC, FBL, FCGBP, FGD6, FGFR1, FHIT, FIGN, FILIP1, FLNA, FLNB, FN1, FOSL1, FRAS1, FSTL4, GABRB3, GALNT10,
GALNT15, GAREM1, GART, GLG1, GLYR1, GMDS, GNL3L, GOT2, GPC6, GPCPD1, GPRC5A, GRAMD1A, GRAMD1B, GSE1, GTF2A2, GTF2IRD1, GTF3C1, HDAC8, HEATR1, HIF1A, HIP1, HSP90AB1, HSPA5, HSPD1, HSPG2,
IARS1, ICE2, IFT88, IGF2BP1, IGF2BP3, IGFBP4, IGSF1, IGSF11, INPP4B, INTS4, IQGAP2, ITGA3, ITGA6, ITGAV, ITGB4, ITGB5, JAK1, JMJD1C, KDM3B, KDM6A, KIF13B, KIF18A, KIF2A, KIFC3, KLF7,
KPNB1, KRT18, KRT7, KRT8, KRT81, KYNU, LAMA5, LAMB1, LDHA, LDHB, LDLRAD4, LGR4, LHFPL2, LIMCH1, LIN28B, LPAR1, LPCAT3, LPGAT1, LRP6, LRPPRC, LSM14A, LUC7L, LUC7L3, MACROD2, MAGI3,
MAML3, MAP2K4, MAP3K1, MAP3K13, MAP4K4, MARK3, MCFD2, MCU, MED13, MED13L, METTL15, METTL16, MIS18BP1, MKI67, MKLN1, MPRIP, MRTFA, MRTO4, MSI2, MTCL1, MTHFD1L, MTREX, MUC5AC, MUC5B, MYLK,
MYO10, MYO1E, MYO5A, MYOF, N4BP2, NCOA3, NCOA7, NCOR1, NCOR2, NEDD4, NEDD9, NEK9, NF1, NFATC2IP, NFIA, NFX1, NHS, NHSL1, NLN, NMT1, NOP56, NOP58, NOSTRIN, NPAS2, NR3C1,
NR4A2, NRG1, NRP1, NT5C2, NTRK3, NUP160, P3H2, P4HB, PA2G4, PAPPA, PAQR5, PARD3, PARK7, PARP4, PBX1, PCDH9, PCED1B, PCNX1, PCNX2, PCSK5, PDCD4, PDE10A, PDE3A, PDE4B, PDE4D,
PDE7B, PDLIM5, PDS5A, PDZD8, PER2, PHF21A, PIAS1, PIBF1, PIK3CB, PLAUR, PLCB1, PLCB4, PLCH1, PLD5, PLPP3, PMEPA1, PMM2, POLE, POLR1A, POU2F1, PPCDC, PPP1R9A, PPP3CA, PPRC1, PRELID2,
PRICKLE2, PRKCA, PRKCE, PRKDC, PROCR, PRPF38B, PRPF6, PRPF8, PRR11, PRRC2C, PRTG, PSMD1, PTP4A2, PTPN12, PTPRF, PTPRM, PTPRS, PUM2, QRICH1, QSER1, RAD23B, RAI14, RAP1B, RAP1GAP2, RASAL2,
RBL1, RBM15, RESF1, REV3L, RFX3, RHPN2, RICTOR, RIN2, RNASE12, RNF111, RNF19A, RNF43, ROBO1, RORA, RPRD2, RPS16, RPS19, RSF1, RSL1D1, RUVBL2, SATB2, SBF2, SCFD2, SDCCAG8, SEC23A,
SEMA3C, SEPTIN11, SERPINE1, SETBP1, SGMS1, SH3RF1, SHANK2, SIK3, SIPA1L1, SIPA1L3, SLC12A2, SLC20A2, SLC22A3, SLC23A1, SLC25A21, SLC30A5, SLC35F3, SLC4A7, SLC6A4, SLTM, SMAD5, SMC5, SMC6, SMG1, SMIM14,
SMOC1, SMYD3, SNAP25, SNRNP70, SNRPB, SP3, SPATS2, SPECC1, SRGAP1, SRPK1, SSBP3, ST6GAL2, STK32B, STRN, STT3B, STX8, SUPT16H, SUPT6H, SUSD1, SYNJ2, SYT1, TAF15, TANGO6, TASOR2, TBC1D8,
TBL1X, TBL1XR1, TCF12, TCF7L2, TCP11L1, TENT2, TESC, TGFBR3, TGM2, THADA, THSD7A, TJP1, TLK2, TM4SF4, TMEM245, TMEM248, TMEM41B, TNFRSF10B, TNRC6A, TNS3, TNS4, TOP2A, TP53I3, TP63, TPM4,
TRA2A, TRAM1, TRAP1, TRPC4AP, TSG101, TSPAN14, TTC7A, TUT4, UBA2, UBASH3B, UBE2G1, UBE2K, UBE3A, UBTF, UBXN4, UCK2, UGDH, UGGT2, URI1, USP34, USP53, USP54, VCAN, VDAC1, VEZT,
VMP1, VPS13A, VPS53, VRK2, WDR44, WWC1, WWOX, WWTR1, YAP1, YWHAE, YWHAQ, YWHAZ, ZBTB20, ZCCHC7, ZFAND3, ZFR, ZMAT4, ZMYM2, ZNF43, ZNF609, ZNF638, ZNF652, ZNRF3, ZRANB3, ZSWIM6
